# Mouse hippocampus 3 months vs 16 months GSE20270 aging:214

Organism: Mus musculus
Source: Enrichr library Aging Perturbations from GEO
Set type: genes differentially expressed between older and younger samples
Resource: http://www.ncbi.nlm.nih.gov/geo/

Up-regulated or higher (339):
Aldh16a1, Plekhb1, Pon1, Slamf9, C3, Laptm5, Upb1, Tymp, Gpr84, Trem2, Or13a28, Gpnmb, Tspan15, Gng11, Hck, Naip6, Zic1, 6330437I11Rik, Lsp1, Exoc3l4, Magel2, Tmem212, Gnmt, Upk1b, Tppp3,
Cdk5r2, Slc15a3, H1f10, Klk6, Icam1, Pcdhb6, Tmem119, Gstt3, Gm9806, Speer9-ps1, H2-Aa, Tcf15, Selplg, Ifit3, S100a9, Spint2, Lbp, Serpinb6c, Stard8, Psmb8, Sema3b, H2-Q2, Cort, Ccl8, Lrrc71,
Vtn, Tmem98, Cd14, Cyp3a13, Cacng5, Zic2, Erdr1x, Plin4, Atf3, Trf, Or10j3, Krt23, Slc2a5, Cst7, Or51v14, Cimip2b, Slc10a4, Ncf4, Tmem63a, Akap14, Phactr2, Dhrs3, Bok, Rps15a-ps4, H2-Q4,
Ccdc40, Zfp664, Tert, Fosl2, Cxcl5, Cd52, 1700012B09Rik, Tmem254, Raly, Bbox1, Akr1c6, Anxa8, Lyz2, Psma8, Hdc, Fam133b, Cyp2e1, Slc12a8, Cltrn, Tfap2e, Oaf, Smim5, Cd8b1, Clec7a, 9430085L16Rik,
Tuba1b, Plac9, BC026585, Hnrnpa0, Avpr1a, Trpc7, Ighm, Hcar2, Hvcn1, Mboat1, Hc, Ccl3, Vav1, Slc2a4, Dlk1, Cdr2, BC061194, Avp, Tmie, Renbp, Pramel39-ps, Padi2, Tmem267, C630050I24Rik, Etnppl,
Nudt3, S100a8, AU020206, Ccdc81, 2010001K21Rik, Col9a3, Arhgdib, Rasal3, Hoatz, Cfap161, Dnali1, H2-T10, Wfdc18, Foxj1, Baiap3, Nkx2-9, Gab1, Ctsz, Myo1f, Pnoc, Armc3, Zfp521, Zar1, Pi4kb, Hoxb3,
Ermn, Lpar1, Capg, Ppp1r27, Tnfsf12, Tmcc2, Or6b13, Cpa4, Gatm, Cd209f, Pgk2, Or12e13, Onecut1, Arhgap25, Rdh5, Slc37a2, Lrmda, Tsnaxip1, 9330111N05Rik, Srebf1, Pcolce2, Fcer1g, Nectin4, Meig1, Ccdc121,
Wfdc17, Rmrp, Ppp1r36, C1qc, Or14c41, Bfsp2, Or4a72, Txlnb, Sult1c2, E130304I02Rik, Cfap157, Tmprss6, Pcdhb3, Nkx6-2, H2-M10.2, Hapln2, Stra6, Slc11a1, C1qb, Ccl6, Gfap, Or4p23, Bcl2a1b, 1600029I14Rik, 1700024G13Rik,
H2-DMb1, Col8a1, BC051019, Cimap1b, Abi3, Unc5b, Or6n2, Fam110a, C1qa, Or5p64, Sp8, Nr1i3, Rab20, Gjc2, 9630055L06Rik, Apod, Zcchc12, Isl1, Tnni2, Sntn, Or12d13, Bcl3, Zfhx3, H2-Ab1, Hsd3b5,
Ifit3b, Mthfd2, 1700022A21Rik, Spem2, Pltp, Crhbp, Cfap57, Lag3, Tlr2, Arhgap6, Islr2, Ccl4, Lgals1, Pierce1, Arsg, Il33, Pisd, Enkur, Dnajb8, Neat1, Hp, C4b, Vax1, Plin5, Wscd1,
Rarres2, Gatad2a, Fpr-rs3, Aif1l, Lyz1, Ceacam3, Ccdc78, C1ql2, Cdkn1c, Ctss, Zfas1, Cox8b, Ccl5, Hacl1, Csrp1, Or7c70, Cldn13, Actc1, Frmd8, Ghrl, LOC100049077, Arhgef16, Prkcd, Bcas1, Pcdhb9,
Carns1, Ptms, Sncg, Gpc3, Tent5c, Snrpd3, Gm16551, Anln, Mogat2, Mchr1, Togaram2, Epb41l4b, Cst5, Doc2g, Pld4, Gsc, 1700008A07Rik, C130078N14, 9330184L24Rik, Ezh1, Cyba, Ccl12, Mtarc1, Cldn3, Uox,
Klk15, Adamtsl4, Phldb1, Aspg, Naglu, Ces1d, Phf11a, Cyp4f18, Ifi27l2a, Camp, Ebf3, Abca8a, Pirb, Ano1, Cdhr4, Cxcl10, Tap2, Scn5a, Scd3, Calb2, Trim14, Sln, Ccl2, Dynlrb2, Cd82,
Batf3, Zfp474, Sft2d1, Lars2, Gm15247x, Fam216b, Slitrk6, Fermt3, Tmprss5, Sostdc1, Arhgap45, H2-D1, S100a6, Lalba

Down-regulated or lower (261):
1700057H21Rik, 1700066D14Rik, 2010003D24Rik, 2310002F09Rik, 2810455O05Rik, 2810459M11Rik, 2900022M07Rik, 3100002H09Rik, 4632427E13Rik, 4930535E02Rik, 4930573O21Rik, 4933405L10Rik, 5031425E22Rik, 5430434G16Rik, 6230424C14Rik, 6430519N07RIK, 7530428D23Rik, 9130024F11Rik, 9330159H11Rik, 9330159N05Rik, 9330168O09Rik, 9430012M22Rik, 9430019C24Rik, 9430052A13Rik, 9630003H22Rik,
9630039A02Rik, 9630041G16Rik, A030011A13Rik, A130071D04Rik, A830010M09Rik, A830021M18Rik, A930011G23Rik, A930025H08Rik, Aars2, Acox3, Adcy8, Adgrl2, Adgrl4, Ahr, Ajap1, Amn, Amy1, Aoc3, Aplp1, Arpp21, AU023762, Bag5, Basp1, BB085087, BC048546,
BC068157, Bcan, Bccip, Bcl2l10, Bglap, Bglap3, Bhlhe22, Birc5, Bmper, C030009O12Rik, C130079B09Rik, Catsperz, Cbln4, Ccdc80, Cct5, Cd59a, Cdhr1, Cdk5rap1, Coch, Cox5a, Cox6a1, Cox6b1, Cpa3, Cpne6, Creb3l3,
Crip3, Csf2ra, Ctps2, Cux2, Cwh43, Cyp2f2, Cyria, D130062J21Rik, D230018H15Rik, D630004D15RIK, Dkkl1, Dpcd, Dtx2, Duox2, E130114A11Rik, E230008O15Rik, Efcab7, Egr2, Eif3h, Elp5, Eml6, Endod1, Enox1, Hlf, Esm1,
Etv1, Fabp5, Fhod3, Flicr, Foxf2, Frmd3, Gabra2, Gc, Gm10306, Gm11767, Gm16485, Gm9927, Gng13, Gnl2, Gpr180, Gpr88, Gpx4, H2-M10.5, H2bc26, Hacd3, Has3, Hba-x, Higd2a, Hnrnph1, Hsf2bp,
Htr1a, Idh3g, Igfbp7, Il17d, Ipo13, Itm2a, Kcna4, Kcnk1, Kif12, Kitl, Lamc2, Lamtor3, Letmd1, Lgi2, Lingo2, Lockd, Lpl, Lrrc55, Lsm8, Mei1, Mex3a, Mex3b, Mki67, Mllt11, Mmel1,
Mpnd, Mrps17, Myh2, Nanp, Nars1, Ndfip1, Necap1, Nfya, Nlk, Nme3, Nnt, Npas4, Npy1r, Nrep, Nsf, Nwd2, Or10ag53, Or10ag56, Or10z1, Or1n1, Or4c116, Or5an9, Or5b113, Or6c203, Or6c3,
Or8b41, Or8c9, Or9i2, Orai3, Pbk, Pbp2, Pclaf, Pdzrn3, Pgs1, Pkia, Plgrkt, Plxdc1, Pmch, Polb, Prickle2, Prl, Prpf38a, Prpsap2, Psma6, Rab15, Rab26, Rasgef1c, Rasl11b, Reep5, Rell1,
Rnf149, Robo4, Rpl11, Rpusd3, Rraga, Rrm2, Rspo1, Satb1, Satb2, Sec24c, Serf1, Sh3bp5l, Sil1, Sipa1l3, Slc17a5, Slc22a7, Slc38a5, Slc39a10, Slirp, Slitrk1, Sowahb, Sp7, Stac3, Stxbp2, Tafa5,
Tbcb, Tbr1, Tcap, Tceal3, Tcim, Tecrl, Terc, Tfrc, Timm44, Tle2, Tmem170, Tmem52b, Tmem70, Top1, Trim68, Trpv6, Tshz2, Tshz3, Tspan3, Ube3b, Ubqln2, Uchl5, Ung, Upf3a, Usf3,
Vcf2, Vip, Vmn1r62, Vmn1r63, Wdfy1, Wfs1, Xlr3c, Zbtb34, Zer1, Zfp383, Zfp46

Study: GSE20270
